Organism: Homo sapiens
Source: Harmonizome dataset Carcinogenome Chemical Perturbation Carcinogenicity Signatures
Set type: small molecule perturbation
Association: gene-small molecule perturbation associations by differential expression of gene following small molecule perturbation
Measurement: gene expression by L1000 assay

Increased expression (91):
- CSK (C-terminal Src kinase)
- TAC4 (tachykinin precursor 4)
- PPARG (peroxisome proliferator activated receptor gamma)
- CXCL2 (C-X-C motif chemokine ligand 2)
- RRAGA (Ras related GTP binding A)
- ABCC5 (ATP binding cassette subfamily C member 5)
- ADRB2 (adrenoceptor beta 2)
- MYLK (myosin light chain kinase)
- GHR (growth hormone receptor)
- RPL39L (ribosomal protein L39 like)
- INPP4B (inositol polyphosphate-4-phosphatase type II B)
- MUC1 (mucin 1, cell surface associated)
- ABHD6 (abhydrolase domain containing 6, acylglycerol lipase)
- TREM1 (triggering receptor expressed on myeloid cells 1)
- LSR (lipolysis stimulated lipoprotein receptor)
- CASP2 (caspase 2)
- MOK (MOK protein kinase)
- KCNK1 (potassium two pore domain channel subfamily K member 1)
- MDM4 (MDM4 regulator of p53)
- E2F2 (E2F transcription factor 2)
- SSBP2 (single stranded DNA binding protein 2)
- CBR1 (carbonyl reductase 1)
- NMU (neuromedin U)
- HDGFL3 (HDGF like 3)
- SNAP25 (synaptosome associated protein 25)
- FAM3C (FAM3 metabolism regulating signaling molecule C)
- DMTF1 (cyclin D binding myb like transcription factor 1)
- GPER1 (G protein-coupled estrogen receptor 1)
- ECD (ecdysoneless cell cycle regulator)
- SH3YL1 (SH3 and SYLF domain containing 1)
- CCNF (cyclin F)
- MEST (mesoderm specific transcript)
- HEBP1 (heme binding protein 1)
- ADAM10 (ADAM metallopeptidase domain 10)
- TYRP1 (tyrosinase related protein 1)
- SLBP (stem-loop histone mRNA binding protein)
- MLANA (melan-A)
- SRPX (sushi repeat containing protein X-linked)
- TIAM1 (TIAM Rac1 associated GEF 1)
- FASTKD5 (FASTK mitochondrial RNA regulator 5)
- JADE2 (jade family PHD finger 2)
- DIPK1A (divergent protein kinase domain 1A)
- PLEKHJ1 (pleckstrin homology domain containing J1)
- ENTREP2 (endosomal transmembrane epsin interactor 2)
- LOXL1 (lysyl oxidase like 1)
- ETS1 (ETS proto-oncogene 1, transcription factor)
- SERPINE1 (serpin family E member 1)
- ZNF589 (zinc finger protein 589)
- HMGN1 (high mobility group nucleosome binding domain 1)
- CDKN2D (cyclin dependent kinase inhibitor 2D)
- MTA2 (metastasis associated 1 family member 2)
- ENOPH1 (enolase-phosphatase 1)
- CREB1 (cAMP responsive element binding protein 1)
- HCRT (hypocretin neuropeptide precursor)
- GPR37 (G protein-coupled receptor 37)
- HLA-DRA (major histocompatibility complex, class II, DR alpha)
- TXNL4B (thioredoxin like 4B)
- STEAP4 (STEAP4 metalloreductase)
- SLC3A2 (solute carrier family 3 member 2)
- FOCAD (focadhesin)
- POSTN (periostin)
- MSH4 (mutS homolog 4)
- CSN1S1 (casein alpha s1)
- HBZ (hemoglobin subunit zeta)
- PSMB8 (proteasome 20S subunit beta 8)
- MAPKAPK2 (MAPK activated protein kinase 2)
- STEAP1 (STEAP family member 1)
- PPP4R3A (protein phosphatase 4 regulatory subunit 3A)
- DEFB126 (defensin beta 126)
- LDHA (lactate dehydrogenase A)
- SEMA3C (semaphorin 3C)
- ZNF343 (zinc finger protein 343)
- DERA (deoxyribose-phosphate aldolase)
- GPR22 (G protein-coupled receptor 22)
- BACH2 (BACH transcriptional regulator 2)
- SRP14 (signal recognition particle 14)
- NIPSNAP3B (nipsnap homolog 3B)
- ADAM7 (ADAM metallopeptidase domain 7)
- STK17B (serine/threonine kinase 17b)
- PVALB (parvalbumin)
- IKZF3 (IKAROS family zinc finger 3)
- PLK1 (polo like kinase 1)
- CD36 (CD36 molecule (CD36 blood group))
- ZBTB11 (zinc finger and BTB domain containing 11)
- DAO (D-amino acid oxidase)
- DMXL1 (Dmx like 1)
- TIMM17B (translocase of inner mitochondrial membrane 17B)
- NUP133 (nucleoporin 133)
- HLA-DMA (major histocompatibility complex, class II, DM alpha)
- EPHA5 (EPH receptor A5)
- EDDM3B (epididymal protein 3B)

Decreased expression (97):
GTPBP8, CCNB2, SUV39H1, SYNE2, SLC25A13, HACD3, THAP11, ARID5B, PCNA, CPSF4, PPP2R3C, TM9SF2, YTHDF1, RPIA, HSD17B10, NT5DC2, HMGCS1, AKAP8, CDPF1, BLMH, PRKCD, MCM3, CDC25B, PSMB10, DYNLT3,
ITFG1, WDR7, GNA11, PRCP, HCK, AURKA, MCOLN1, GPC1, NCK2, RPN1, GRWD1, SRPRB, BDH1, RNF167, PGM1, FCER1G, MPZL1, GSTM2, HOXA5, SCARA3, CARD9, EIF4EBP1, TBX3, GID8, C1QA,
ABCF3, PANK4, GYG1, SCHIP1, CDK5RAP3, JUN, WDR6, SLAMF8, IFRD2, DEFA3, TCEAL4, POLK, IRF3, DYSF, ZW10, CLN5, CASP3, PIP5K1C, FUT1, S100A13, S100A8, SDC3, RYK, PDE2A, CLU,
TTK, HIRIP3, ORC6, TXNDC15, ADAMDEC1, PNPO, VPS11, ATF5, TNFRSF25, ABCG2, FCGR3B, CHMP4B, TNS2, TBXAS1, HNRNPC, CREB3L2, COPS7B, SEMA6C, RBFA, INTS9, AUNIP, CGB8

Gene set: CRCGN011_HEPG2_24H:J03
2-oxo-1,1-dipropylhydrazine 5.32 um perturbation at 24 h in HEPG2 (Carcinogenome)
